# Sonidegib_NCI-H1792

Organism: Homo sapiens
Source: Harmonizome dataset Tahoe Therapeutics Tahoe 100M Perturbation Atlas
Set type: drug perturbation
Association: gene-drug perturbation associations by differential expression of gene following drug perturbation
Measurement: gene expression by RNA-seq

Sonidegib perturbation in NCI-H1792 cell line (Tahoe Therapeutics)

Increased expression (100):
- TRIO (trio Rho guanine nucleotide exchange factor)
- GAPDH (glyceraldehyde-3-phosphate dehydrogenase)
- SOD2 (superoxide dismutase 2)
- IGFBP3 (insulin like growth factor binding protein 3)
- FAM13A (family with sequence similarity 13 member A)
- GPRC5A (G protein-coupled receptor class C group 5 member A)
- FAM20C (FAM20C golgi associated secretory pathway kinase)
- PDE4D (phosphodiesterase 4D)
- FNDC3B (fibronectin type III domain containing 3B)
- GRB10 (growth factor receptor bound protein 10)
- NAMPT (nicotinamide phosphoribosyltransferase)
- GPC6 (glypican 6)
- LOX (lysyl oxidase)
- PRELID2 (PRELI domain containing 2)
- PTPRR (protein tyrosine phosphatase receptor type R)
- ADD3 (adducin 3)
- RAD51B (RAD51 paralog B)
- UBR5 (ubiquitin protein ligase E3 component n-recognin 5)
- ABCA1 (ATP binding cassette subfamily A member 1)
- DLG1 (discs large MAGUK scaffold protein 1)
- NGLY1 (N-glycanase 1)
- MYOF (myoferlin)
- MYC (MYC proto-oncogene, bHLH transcription factor)
- LIMCH1 (LIM and calponin homology domains 1)
- FHIP1A (FHF complex subunit HOOK interacting protein 1A)
- RUNX2 (RUNX family transcription factor 2)
- PFKP (phosphofructokinase, platelet)
- P4HB (prolyl 4-hydroxylase subunit beta)
- NCOA7 (nuclear receptor coactivator 7)
- GNPDA1 (glucosamine-6-phosphate deaminase 1)
- SLC6A6 (solute carrier family 6 member 6)
- HSP90AB1 (heat shock protein 90 alpha family class B member 1)
- EGFR (epidermal growth factor receptor)
- EEF2 (eukaryotic translation elongation factor 2)
- CA12 (carbonic anhydrase 12)
- LDHA (lactate dehydrogenase A)
- PLOD2 (procollagen-lysine,2-oxoglutarate 5-dioxygenase 2)
- ANGPTL4 (angiopoietin like 4)
- HERC4 (HECT and RLD domain containing E3 ubiquitin protein ligase 4)
- ERO1A (endoplasmic reticulum oxidoreductase 1 alpha)
- MAML2 (mastermind like transcriptional coactivator 2)
- ADAMTS14 (ADAM metallopeptidase with thrombospondin type 1 motif 14)
- LOC112694756 (uncharaterized LOC112694756)
- BABAM2 (BRISC and BRCA1 A complex member 2)
- SMAD3 (SMAD family member 3)
- CSGALNACT1 (chondroitin sulfate N-acetylgalactosaminyltransferase 1)
- NAV2 (neuron navigator 2)
- SERPINB9 (serpin family B member 9)
- LHFPL2 (LHFPL tetraspan subfamily member 2)
- GYS1 (glycogen synthase 1)
- ETV6 (ETS variant transcription factor 6)
- ARF4 (ARF GTPase 4)
- EZR (ezrin)
- MCL1 (MCL1 apoptosis regulator, BCL2 family member)
- CD109 (CD109 molecule)
- PAPPA (pappalysin 1)
- KCNMA1 (potassium calcium-activated channel subfamily M alpha 1)
- YEATS2 (YEATS domain containing 2)
- DYNC1H1 (dynein cytoplasmic 1 heavy chain 1)
- TNNC1 (troponin C1, slow skeletal and cardiac type)
- CEP250 (centrosomal protein 250)
- MON2 (MON2 regulator of endosome-to-Golgi trafficking)
- LOXL2 (lysyl oxidase like 2)
- EXOC4 (exocyst complex component 4)
- PRKCSH (PRKCSH beta subunit of glucosidase II)
- ZNF292 (zinc finger protein 292)
- SKAP2 (src kinase associated phosphoprotein 2)
- PPP1R15A (protein phosphatase 1 regulatory subunit 15A)
- DSCAM (DS cell adhesion molecule)
- FBXO32 (F-box protein 32)
- RPL3 (ribosomal protein L3)
- FLNB (filamin B)
- RBMS3 (RNA binding motif single stranded interacting protein 3)
- ANXA2 (annexin A2)
- TIPARP (TCDD inducible poly(ADP-ribose) polymerase)
- EHBP1 (EH domain binding protein 1)
- PDGFC (platelet derived growth factor C)
- MYH9 (myosin heavy chain 9)
- SHB (SH2 domain containing adaptor protein B)
- MRPS6 (mitochondrial ribosomal protein S6)
- BASP1 (brain abundant membrane attached signal protein 1)
- AOPEP (aminopeptidase O (putative))
- LOC102724023 (glutamine amidotransferase class 1 domain containing 3B)
- PRKAR1B (protein kinase cAMP-dependent type I regulatory subunit beta)
- HECTD1 (HECT domain E3 ubiquitin protein ligase 1)
- GALNT18 (polypeptide N-acetylgalactosaminyltransferase 18)
- ENO1 (enolase 1)
- RUNX1 (RUNX family transcription factor 1)
- DOCK5 (dedicator of cytokinesis 5)
- AKAP12 (A-kinase anchoring protein 12)
- TP53BP1 (tumor protein p53 binding protein 1)
- RARB (retinoic acid receptor beta)
- PFKFB3 (6-phosphofructo-2-kinase/fructose-2,6-biphosphatase 3)
- HDAC9 (histone deacetylase 9)
- OSMR (oncostatin M receptor)
- NHS (NHS actin remodeling regulator)
- PFKFB4 (6-phosphofructo-2-kinase/fructose-2,6-biphosphatase 4)
- AHNAK (AHNAK nucleoprotein)
- BLZF1 (basic leucine zipper nuclear factor 1)
- CYP26B1 (cytochrome P450 family 26 subfamily B member 1)

Decreased expression (100):
- STC1 (stanniocalcin 1)
- TFPI2 (tissue factor pathway inhibitor 2)
- TMSB10 (thymosin beta 10)
- ITGA2 (integrin subunit alpha 2)
- CDH13 (cadherin 13)
- MAP4K4 (mitogen-activated protein kinase kinase kinase kinase 4)
- CXCL8 (C-X-C motif chemokine ligand 8)
- APBB2 (amyloid beta precursor protein binding family B member 2)
- GLCCI1 (glucocorticoid induced 1)
- ARHGAP5 (Rho GTPase activating protein 5)
- PTPN12 (protein tyrosine phosphatase non-receptor type 12)
- ANTXR2 (ANTXR cell adhesion molecule 2)
- MT2A (metallothionein 2A)
- HSP90B1 (heat shock protein 90 beta family member 1)
- PITPNC1 (phosphatidylinositol transfer protein cytoplasmic 1)
- MTSS1 (MTSS I-BAR domain containing 1)
- CD44 (CD44 molecule (IN blood group))
- AKAP13 (A-kinase anchoring protein 13)
- JMJD1C (jumonji domain containing 1C)
- NRP1 (neuropilin 1)
- CD55 (CD55 molecule (Cromer blood group))
- ELL2 (elongation factor for RNA polymerase II 2)
- NDRG1 (N-myc downstream regulated 1)
- RPS2 (ribosomal protein S2)
- HMGA1 (high mobility group AT-hook 1)
- HMGA2 (high mobility group AT-hook 2)
- NUMB (NUMB endocytic adaptor protein)
- HSPA5 (heat shock protein family A (Hsp70) member 5)
- HIF1A (hypoxia inducible factor 1 subunit alpha)
- POTEF (POTE ankyrin domain family member F)
- PARD3 (par-3 family cell polarity regulator)
- RAP1B (RAP1B, member of RAS oncogene family)
- SRGAP1 (SLIT-ROBO Rho GTPase activating protein 1)
- NRG1 (neuregulin 1)
- RPLP1 (ribosomal protein lateral stalk subunit P1)
- UBE2E2 (ubiquitin conjugating enzyme E2 E2)
- PTMA (prothymosin alpha)
- KTN1 (kinectin 1)
- RPS6KA3 (ribosomal protein S6 kinase A3)
- SIPA1L1 (signal induced proliferation associated 1 like 1)
- EIF1 (eukaryotic translation initiation factor 1)
- RPL35A (ribosomal protein L35a)
- SEMA3A (semaphorin 3A)
- RPS6 (ribosomal protein S6)
- RASSF8 (Ras association domain family member 8)
- OSBPL8 (oxysterol binding protein like 8)
- DCBLD2 (discoidin, CUB and LCCL domain containing 2)
- S100A6 (S100 calcium binding protein A6)
- RPS21 (ribosomal protein S21)
- GNA12 (G protein subunit alpha 12)
- SNX9 (sorting nexin 9)
- DTNA (dystrobrevin alpha)
- PALM2AKAP2 (PALM2 and AKAP2 fusion)
- DNAJC1 (DnaJ heat shock protein family (Hsp40) member C1)
- NPC1 (NPC intracellular cholesterol transporter 1)
- TPT1 (tumor protein, translationally-controlled 1)
- TM4SF1 (transmembrane 4 L six family member 1)
- CAMK1D (calcium/calmodulin dependent protein kinase ID)
- TMSB4X (thymosin beta 4 X-linked)
- CLMP (CXADR like cell adhesion molecule)
- CDCP1 (CUB domain containing protein 1)
- RAB27B (RAB27B, member RAS oncogene family)
- GOLGA4 (golgin A4)
- RICTOR (RPTOR independent companion of MTOR complex 2)
- RPL17-C18orf32 (RPL17-C18orf32 readthrough)
- MSRB3 (methionine sulfoxide reductase B3)
- MAN2A1 (mannosidase alpha class 2A member 1)
- KDM7A (lysine demethylase 7A)
- MACF1 (microtubule actin crosslinking factor 1)
- MAST4 (microtubule associated serine/threonine kinase family member 4)
- PNRC1 (proline rich nuclear receptor coactivator 1)
- KIF5B (kinesin family member 5B)
- HAS2 (hyaluronan synthase 2)
- PRRX1 (paired related homeobox 1)
- FNBP1 (formin binding protein 1)
- LTBP1 (latent transforming growth factor beta binding protein 1)
- PRG2 (proteoglycan 2, pro eosinophil major basic protein)
- PDGFA (platelet derived growth factor subunit A)
- NAP1L1 (nucleosome assembly protein 1 like 1)
- BMERB1 (bMERB domain containing 1)
- DPYD (dihydropyrimidine dehydrogenase)
- ITGAV (integrin subunit alpha V)
- WSB1 (WD repeat and SOCS box containing 1)
- CLTC (clathrin heavy chain)
- MAP1LC3B (microtubule associated protein 1 light chain 3 beta)
- NPM1 (nucleophosmin 1)
- PCNX1 (pecanex 1)
- RALA (RAS like proto-oncogene A)
- SERPINE1 (serpin family E member 1)
- PRRC2C (proline rich coiled-coil 2C)
- WWC2 (WW and C2 domain containing 2)
- RBM25 (RNA binding motif protein 25)
- ZEB2 (zinc finger E-box binding homeobox 2)
- RPS19 (ribosomal protein S19)
- ROCK1 (Rho associated coiled-coil containing protein kinase 1)
- TJP1 (tight junction protein 1)
- PTBP3 (polypyrimidine tract binding protein 3)
- ANXA10 (annexin A10)
- CTNNB1 (catenin beta 1)
- ITGB5 (integrin subunit beta 5)
